# CRCGN011_HEPG2_24H:P08

Organism: Homo sapiens
Source: Harmonizome dataset Carcinogenome Chemical Perturbation Carcinogenicity Signatures
Set type: small molecule perturbation
Association: gene-small molecule perturbation associations by differential expression of gene following small molecule perturbation
Measurement: gene expression by L1000 assay

promethazine 20.2 um perturbation at 24 h in HEPG2 (Carcinogenome)

Increased expression (69):
ALDOC INPP4B ADRB2 E2F2 GNAI1 NUDT9 ATP11B TLR4 HMGCR PRR15L ABHD4 RRAGA SNAP25 SOAT2 ABHD6 TCTN1 HMGCS1 FDFT1 DENND2D NSDHL TIAM1 TRIB3 CYCS SLC2A6 ELOVL6
JADE2 SSBP2 MTHFD2 SLC25A46 GFOD1 HMOX1 ATP6V1B2 STXBP1 CD40 GPER1 DCUN1D4 STAP2 EIF6 LPGAT1 AMDHD2 TPD52L2 EFR3A CCP110 GARRE1 GDPD5 RABGEF1 STEAP4 NPLOC4 RFNG EPHA3
ATP10D DHCR7 CORO1A DYRK3 SNX7 SEC31A MVK ACOX2 SH3D19 FAT4 ZNF589 IRAK3 ACSL1 TAC4 LILRA2 TMEM165 MCM6 WFS1 PHC2

Decreased expression (76):
- CCNB1 (cyclin B1)
- ADI1 (acireductone dioxygenase 1)
- LDHD (lactate dehydrogenase D)
- KDM3A (lysine demethylase 3A)
- MRPS16 (mitochondrial ribosomal protein S16)
- CD320 (CD320 molecule)
- DPH2 (diphthamide biosynthesis 2)
- FGFR4 (fibroblast growth factor receptor 4)
- AKAP8 (A-kinase anchoring protein 8)
- GRWD1 (glutamate rich WD repeat containing 1)
- ARID5B (AT-rich interaction domain 5B)
- RALGDS (ral guanine nucleotide dissociation stimulator)
- SPAG4 (sperm associated antigen 4)
- GNAS (GNAS complex locus)
- LSM5 (LSM5 homolog, U6 small nuclear RNA and mRNA degradation associated)
- OXA1L (OXA1L mitochondrial inner membrane insertase)
- RALA (RAS like proto-oncogene A)
- HEATR1 (HEAT repeat containing 1)
- HAT1 (histone acetyltransferase 1)
- FASTKD5 (FASTK mitochondrial RNA regulator 5)
- KIF14 (kinesin family member 14)
- MTFR1 (mitochondrial fission regulator 1)
- MOK (MOK protein kinase)
- CCNB2 (cyclin B2)
- CASP3 (caspase 3)
- RGS2 (regulator of G protein signaling 2)
- DARS2 (aspartyl-tRNA synthetase 2, mitochondrial)
- RNF167 (ring finger protein 167)
- ETFB (electron transfer flavoprotein subunit beta)
- TOR1A (torsin family 1 member A)
- NVL (nuclear VCP like)
- DUSP11 (dual specificity phosphatase 11)
- RUVBL1 (RuvB like AAA ATPase 1)
- CKAP2 (cytoskeleton associated protein 2)
- TIMM10 (translocase of inner mitochondrial membrane 10)
- SERF1A (small EDRK-rich factor 1A)
- PSRC1 (proline and serine rich coiled-coil 1)
- PPCS (phosphopantothenoylcysteine synthetase)
- GDF15 (growth differentiation factor 15)
- FOS (Fos proto-oncogene, AP-1 transcription factor subunit)
- JPT2 (Jupiter microtubule associated homolog 2)
- RNF5 (ring finger protein 5)
- DDX42 (DEAD-box helicase 42)
- MIS18A (MIS18 kinetochore protein A)
- AGL (amylo-alpha-1,6-glucosidase and 4-alpha-glucanotransferase)
- IER3 (immediate early response 3)
- PLK1 (polo like kinase 1)
- ITGAE (integrin subunit alpha E)
- TP53RK (TP53 regulating kinase)
- BIK (BCL2 interacting killer)
- AURKA (aurora kinase A)
- MRPS31 (mitochondrial ribosomal protein S31)
- MYBL2 (MYB proto-oncogene like 2)
- GOLT1B (golgi transport 1B)
- DCK (deoxycytidine kinase)
- PCCB (propionyl-CoA carboxylase subunit beta)
- ANAPC15 (anaphase promoting complex subunit 15)
- B4GALT3 (beta-1,4-galactosyltransferase 3)
- ORMDL2 (ORMDL sphingolipid biosynthesis regulator 2)
- CDK1 (cyclin dependent kinase 1)
- HMMR (hyaluronan mediated motility receptor)
- ASTE1 (asteroid structure-specific endonuclease 1)
- CDCA3 (cell division cycle associated 3)
- NCS1 (neuronal calcium sensor 1)
- CCNA2 (cyclin A2)
- NUP85 (nucleoporin 85)
- KIF1A (kinesin family member 1A)
- NCAPD2 (non-SMC condensin I complex subunit D2)
- TRIM39-RPP21 (TRIM39-RPP21 readthrough)
- ENDOG (endonuclease G)
- SLC35F2 (solute carrier family 35 member F2)
- WDR6 (WD repeat domain 6)
- LYRM2 (LYR motif containing 2)
- MAPK13 (mitogen-activated protein kinase 13)
- CRIPT (CXXC repeat containing interactor of PDZ3 domain)
- KIF23 (kinesin family member 23)
